folic acid-1790
Homo sapiens, Harmonizome dataset CMAP Signatures of Differentially Expressed Genes for Small Molecules

Set type: small molecule perturbation
Association: gene-small molecule associations by differential expression of gene following small molecule perturbation
Measurement: gene expression by microarray

Increased expression (99):
THBS3, GAP43, STK17A, STRN, KNOP1, SLC45A2, ZFTRAF1, TRIM10, GJA9, ENTREP1, NFYA, CARD9, ZNF671, DYNC2H1, PRRG2, NOS1, YJU2, PXN, CBX6, TOP3A, PRDM4, SMAD3, FMO2, EIF4B, VIPR2,
NPFFR1, ODAD2, MPHOSPH9, ZNF778, TREX1, NTNG1, TRIM9, MBNL2, CRYL1, ERCC8, TASOR, SF3A2, FUT7, RECQL4, GBA1LP, FBXO9, HNF1B, MAP2K5, ACAP1, ZNF408, LENEP, GDF5, CHKA, SLC6A8, CASP4,
MYO1E, ARHGEF15, OR10H1, EHD1, MADCAM1, ISCA1, LRIG2, CEACAM3, WSB1, CYP2D6, ZNF518A, BMP8A, UBE2NL, TCF3, HP1BP3, CCDC177, RRBP1, GIMAP5, GPRIN2, SLC5A5, VDR, ATG2A, EGR1, CDHR2, POMT1,
URM1, CNNM2, MET, SLC7A9, GPR107, PCNX1, SNHG3, SLC17A7, TTC28, KDM4B, ZNF419, IFT25, TRBC1, TRMO, ELMO2, PIP4K2B, ARR3, MBTPS2, TSC22D3, RAB11B, FRS3, HSPA6, TAP2, ASB13

Decreased expression (100):
WDR13 TSPYL2 MYL12A CDC42SE1 KIF13B H2BC12L TRAF6 HYOU1 USP11 AZI2 KIFC1 NOCT CISH CSK CYB5R1 BCL2L2 NUCB2 KIF18A MOSPD3 DGLUCY SRBD1 YJU2B TAF15 MRGBP DSN1
IGLL3P DECR2 TCTN1 TMPRSS6 BRD1 RNF146 RBBP5 ITGAX PTGER2 CHMP7 PTER CCP110 RIPK1 SYNGR2 ZNF85 PEPD GNG10 EIF3I WASHC5 BDH1 CHST5 ACTR10 DAO ADAM23 MXRA8
MPDU1 KIFAP3 ANKMY2 STK39 DPH2 MFHAS1 DERL2 ARID5A NCOA4 NDE1 CDCA3 CD101 TTBK2 WDR7 KATNBL1 CLP1 NRBP1 GTF2I ZCCHC8 DLEU1 H4C3 MLLT11 CHST2 DDA1 STARD8
PSMC6 RRN3 ASH1L PPM1G FAM117A ZWINT PGS1 TMEM106B MYCBP2 STARD3 ANKRA2 AKT1 XBP1 TPD52L2 PARP16 TBCC MED17 MPP1 MGRN1 PIM2 SRRD NFKBIL1 MRPL19 ZNF268 CLASRP
